Organism: Homo sapiens
Source: Harmonizome dataset DeepCoverMOA Drug Mechanisms of Action
Set type: drug perturbation
Association: gene-small molecule associations by differential expression of gene following small molecule perturbation
Measurement: protein expression by mass spectrometry

High expression (99):
PIP FBXO44 P3H2 PREX1 ATF6 C15orf61 ZNF584 CDK10 SMPD1 MAP2K5 GNAZ HDAC5 AZGP1 GALNT4 CEP63 DMWD HSP90AB4P CCDC110 ZDBF2 FKRP ZNF496 DUOX1 NAP1L1 TNKS2 ZBTB47
ALS2CL TMEM134 PRMT6 REV3L ZNF594 METRN CGRRF1 ASB13 CPAP MTMR8 IER2 RTN4R CACNA2D2 UST L1RE1 HERC3 FAT3 ERVK3-1 LCORL NRP1 MTRF1 FSTL3 CDC14A CILP2 ZBED6
ABLIM2 MLLT1 RBM23 GUCD1 COX18 CNPY2 HSP90AB3P NUDT6 GTF2A1 SLC35C1 DPY19L2 DCBLD1 ATP7A TSPYL2 RPLP1 CCDC170 NRIP1 LRRK1 C6orf141 POFUT3 CCNQ AP1AR SLC30A9 ARHGEF3 BRF2
TANC2 FIZ1 KLHL18 BCLAF3 TMEM231 CCDC167 SUSD1 HERC6 KDM4D PPFIBP1 ANKLE1 DNAH14 CCHCR1 SLC39A8 SLC38A12 CHN1 DTD2 USP38 UQCR10 MIPOL1 ERMARD CD151 LYST CRADD

Low expression (99):
SAXO6 KLHL23 ALKBH5 FMNL1 KMT2C GREB1 SPPL2A ATXN7L3B PLCB4 SH3YL1 TSPAN31 LANCL3 ONECUT3 TCEA2 TRMO STK40 CKM ABHD2 ALKBH2 KLHDC10 DAP TGFB1I1 LMLN JPT1 NUDT14
VCPKMT CROCC2 ZNF367 ZNF142 FURIN NRBP2 ZNF91 MTFR2 MEST FKBP1A MTSS2 B2M IER3IP1 SCG2 VEZT EPB41L1 KIAA1586 ADAT2 TTYH3 PTMS PLEKHA3 ERICH5 DUSP7 DDX60L PXDN
CPN1 RPL26 CCNG1 UCK1 ZSWIM6 MYBPC1 CELSR2 CCDC9B ZSWIM7 KPTN CCDC102A TINAGL1 SPNS1 PARP16 TFAP4 FAM171B ENO1 CEMIP SET MRPL33 RPL36A HMGB2 ENY2 NDFIP1 ZDHHC12
SFN RASSF5 CCDC117 GET1 PDRG1 ASB7 RETREG3 SCD5 PHACTR2 AKIRIN2 ZNF814 ARL6IP1 MINDY2 MT1X PUM1 PSME1 DPY30 RAB27A PIGL EPHA5 POLR1D XBP1 ZBTB2 DNAH2

Gene set: STK772817
Link: https://pubchem.ncbi.nlm.nih.gov/compound/3818114
